Gene set: GSE149468 Fasting-8Hrs Mm Cerebellum
Species: Homo sapiens
Database: Enrichr library Diabetes Perturbations GEO 2022
Study: GSE149468
Set type: genes differentially expressed in disease samples or models against controls
Resource: https://appyters.maayanlab.cloud/#/Gene_Expression_T2D_Signatures

Up-regulated or higher (149):
- PRTN3 (proteinase 3)
- PIGR (polymeric immunoglobulin receptor)
- GPR55 (G protein-coupled receptor 55)
- SLC25A41 (solute carrier family 25 member 41)
- HCRT (hypocretin neuropeptide precursor)
- PALB2 (partner and localizer of BRCA2)
- HIF3A (hypoxia inducible factor 3 subunit alpha)
- CD72 (CD72 molecule)
- CD48 (CD48 molecule)
- ADCY10 (adenylate cyclase 10)
- AKAP14 (A-kinase anchoring protein 14)
- DYDC1 (DPY30 domain containing 1)
- CD300LD (CD300 molecule like family member d)
- EPSTI1 (epithelial stromal interaction 1)
- SLC5A12 (solute carrier family 5 member 12)
- MS4A4A (membrane spanning 4-domains A4A)
- PTGDR2 (prostaglandin D2 receptor 2)
- TRIML2 (tripartite motif family like 2)
- SLC10A5 (solute carrier family 10 member 5)
- BHMT (betaine--homocysteine S-methyltransferase)
- LRRC71 (leucine rich repeat containing 71)
- HPSE2 (heparanase 2 (inactive))
- DLX3 (distal-less homeobox 3)
- MNDA (myeloid cell nuclear differentiation antigen)
- GSG1 (germ cell associated 1)
- CLDN6 (claudin 6)
- RAD51AP2 (RAD51 associated protein 2)
- SPATA4 (spermatogenesis associated 4)
- EHF (ETS homologous factor)
- GDF1 (growth differentiation factor 1)
- FAM167B (family with sequence similarity 167 member B)
- UGT2A1 (UDP glucuronosyltransferase family 2 member A1 complex locus)
- DNAJB7 (DnaJ heat shock protein family (Hsp40) member B7)
- EFHB (EF-hand domain family member B)
- AQP7 (aquaporin 7)
- CLNK (cytokine dependent hematopoietic cell linker)
- MYL1 (myosin light chain 1)
- DIO3 (iodothyronine deiodinase 3)
- CLEC1A (C-type lectin domain family 1 member A)
- CCL22 (C-C motif chemokine ligand 22)
- S100A9 (S100 calcium binding protein A9)
- CER1 (cerberus 1, DAN family BMP antagonist)
- KLRD1 (killer cell lectin like receptor D1)
- PAX1 (paired box 1)
- TMEM139 (transmembrane protein 139)
- DLX1 (distal-less homeobox 1)
- GP9 (glycoprotein IX platelet)
- APOM (apolipoprotein M)
- FAM187A (family with sequence similarity 187 member A)
- TMPRSS6 (transmembrane serine protease 6)
- CLDN7 (claudin 7)
- FOXR1 (forkhead box R1)
- AKAP3 (A-kinase anchoring protein 3)
- GNAT1 (G protein subunit alpha transducin 1)
- E2F8 (E2F transcription factor 8)
- GCOM1 (GCOM1, MYZAP-POLR2M combined locus)
- ACOX2 (acyl-CoA oxidase 2)
- ALOX15 (arachidonate 15-lipoxygenase)
- RGS9BP (regulator of G protein signaling 9 binding protein)
- NKX3-1 (NK3 homeobox 1)
- TMPRSS3 (transmembrane serine protease 3)
- KLHL38 (kelch like family member 38)
- LMAN1L (lectin, mannose binding 1 like)
- PRSS57 (serine protease 57)
- FBXO43 (F-box protein 43)
- ADA (adenosine deaminase)
- FBXO15 (F-box protein 15)
- COLEC10 (collectin subfamily member 10)
- PTPRCAP (protein tyrosine phosphatase receptor type C associated protein)
- PROP1 (PROP paired-like homeobox 1)
- TNFRSF13C (TNF receptor superfamily member 13C)
- EPS8L1 (EPS8 signaling adaptor L1)
- NT5C1B (5'-nucleotidase, cytosolic IB)
- OTOP2 (otopetrin 2)
- NANOS2 (nanos C2HC-type zinc finger 2)
- NOX1 (NADPH oxidase 1)
- GJD3 (gap junction protein delta 3)
- ALOX5 (arachidonate 5-lipoxygenase)
- IRF4 (interferon regulatory factor 4)
- POU1F1 (POU class 1 homeobox 1)
- ARHGAP8 (Rho GTPase activating protein 8)
- TNFRSF17 (TNF receptor superfamily member 17)
- MFAP5 (microfibril associated protein 5)
- GDF3 (growth differentiation factor 3)
- KRT23 (keratin 23)
- ADNP (activity dependent neuroprotector homeobox)
- SAMD7 (sterile alpha motif domain containing 7)
- DYRK4 (dual specificity tyrosine phosphorylation regulated kinase 4)
- NHLH1 (nescient helix-loop-helix 1)
- CORT (cortistatin)
- BPIFA1 (BPI fold containing family A member 1)
- B3GNT7 (UDP-GlcNAc:betaGal beta-1,3-N-acetylglucosaminyltransferase 7)
- FGF17 (fibroblast growth factor 17)
- GPR152 (G protein-coupled receptor 152)
- CTCFL (CCCTC-binding factor like)
- RUFY4 (RUN and FYVE domain containing 4)
- SPATA22 (spermatogenesis associated 22)
- NME8 (NME/NM23 family member 8)
- PRDM1 (PR/SET domain 1)
- PLAC8 (placenta associated 8)
- BATF (basic leucine zipper ATF-like transcription factor)
- AANAT (aralkylamine N-acetyltransferase)
- SLC10A6 (solute carrier family 10 member 6)
- MALRD1 (MAM and LDL receptor class A domain containing 1)
- DDIAS (DNA damage induced apoptosis suppressor)
- XCR1 (X-C motif chemokine receptor 1)
- MSTN (myostatin)
- HTR1F (5-hydroxytryptamine receptor 1F)
- MUC13 (mucin 13, cell surface associated)
- SERPINB13 (serpin family B member 13)
- AKR1D1 (aldo-keto reductase family 1 member D1)
- REG3G (regenerating family member 3 gamma)
- B3GNT4 (UDP-GlcNAc:betaGal beta-1,3-N-acetylglucosaminyltransferase 4)
- ANGPTL7 (angiopoietin like 7)
- FABP4 (fatty acid binding protein 4)
- CIMIP2A (ciliary microtubule inner protein 2A)
- NMNAT3 (nicotinamide nucleotide adenylyltransferase 3)
- PARPBP (PARP1 binding protein)
- FERMT1 (FERM domain containing kindlin 1)
- DPPA2 (developmental pluripotency associated 2)
- AIRE (autoimmune regulator)
- CABS1 (calcium binding protein, spermatid associated 1)
- MYH13 (myosin heavy chain 13)
- TNIP3 (TNFAIP3 interacting protein 3)
- SNTN (sentan, cilia apical structure protein)
- OBP2A (odorant binding protein 2A)
- TFAP2C (transcription factor AP-2 gamma)
- OBP2B (odorant binding protein 2B)
- HOXA7 (homeobox A7)
- SPINK8 (serine peptidase inhibitor Kazal type 8 (putative))
- NRL (neural retina leucine zipper)
- DMBT1 (deleted in malignant brain tumors 1)
- UTS2 (urotensin 2)
- TMEM207 (transmembrane protein 207)
- FETUB (fetuin B)
- LRRC43 (leucine rich repeat containing 43)
- FOXH1 (forkhead box H1)
- GPX6 (glutathione peroxidase 6)
- IGDCC3 (immunoglobulin superfamily DCC subclass member 3)
- CYSRT1 (cysteine rich tail 1)
- TEX26 (testis expressed 26)
- ACCSL (1-aminocyclopropane-1-carboxylate synthase homolog (inactive) like)
- SFTPD (surfactant protein D)
- RUNX3 (RUNX family transcription factor 3)
- ANKMY1 (ankyrin repeat and MYND domain containing 1)
- EFCAB10 (EF-hand calcium binding domain 10)
- BTLA (B and T lymphocyte associated)
- CXCL10 (C-X-C motif chemokine ligand 10)
- PLB1 (phospholipase B1)

Down-regulated or lower (180):
PET117, KCNK18, BAIAP3, MAFA, MALL, KYNU, IL27, TSPO2, SHOX2, NRGN, ECEL1, S1PR4, DNMT3L, EOMES, HNF1A, CXCL1, MMP25, THBD, PAX5, HSF2BP, TKTL1, CLDN24, STKLD1, MYCT1, TBX22,
MC4R, CYP2E1, MYH11, DRD1, RGS1, NPAS4, WNT2, VIP, STYX, FLG, SYT5, TMEM215, FOXG1, RASGRF2, GPR50, BPIFB3, CILP, MYH3, TREML4, SLC14A2, GPD1, HTR4, DGKK, KCNV1, GABRQ,
MCTP2, IRS4, SLC18A3, BOLL, CPNE7, STEAP4, SLC2A13, DBH, SDF2L1, ICAM2, CDHR1, LHX2, ZAR1, ARID3C, RIPPLY1, TACR3, PVRIG, GDA, TNNT2, AVPR1A, MROH6, GLRA3, FIBCD1, IRX4, KCNC2,
ENC1, LHX9, NDST4, PMFBP1, ASCL3, IL1B, SPRR1A, SLC6A4, B3GNT3, USP9Y, LHX4, C2CD4A, PHOX2A, TFAP2D, PHOX2B, POU4F1, GPR6, ANKRD34C, NES, GPR149, KRTAP17-1, PALM3, CHODL, SLC5A7, IL2,
HTR1A, VWC2L, SLC17A6, PDYN, TCF7L2, SLC22A2, FAM110C, PAX7, EGR3, SST, POU2F3, ASIC4, IGFLR1, HCRTR1, DDN, HTR3A, ERN2, C1QL4, SIX3, CLDN5, ACE2, HTR2A, ISL2, BEST3, CHAT,
YIPF7, DCC, ITIH4, JPH2, NGB, EVX1, FOXL2, PCDHB1, UGT2A2, HSPA5, GEN1, GZMB, TAC1, SLC6A2, LIPC, ERLN, ARHGAP36, GHSR, AVIL, SNTG2, ANO7, CBLN2, TACR1, SFTPC, ADGRD1,
CAMKV, HNF1B, PDE11A, KCNH5, XCL1, TNNI2, RAB25, NPS, CDH9, DRD2, MEIS2, TRH, CBLN4, LPAR5, GABRA5, TMEM182, RLN1, KCNH8, LMX1B, RXFP3, EPYC, CHP2, PGLYRP2, MCOLN3, TMEM210,
TNFSF8, TOX3, BCO1, THBS4, DOC2A
